Set: BRD-K16966765
Species: Homo sapiens
Database: Harmonizome dataset LINCS L1000 CMAP Chemical Perturbation Consensus Signatures
Set type: small molecule perturbation
Association: gene-small molecule associations by differential expression of gene following small molecule perturbation
Measurement: gene expression by L1000 assay

Increased expression (259):
DNAJB12, ADGRE1, DDX42, CDC42BPB, SPR, ZBED1, TEX261, GTSE1, NBN, SNAPC4, TTC23, UBAP2, SMG7, CELA2A, PPY, NR5A1, BICRA, POF1B, PPP2R2D, ZNF692, NYX, CLN6, TRAPPC12, REEP4, DROSHA,
MTMR10, DRD4, IL22, LARP1, SMC1A, IL9, PIN1P1, MKI67, TGFBRAP1, OR11A1, CEP63, BCAT2, PA2G4, FSCN2, ZNF142, APOL5, PTBP1, ARIH1, SCRIB, R3HDM1, INS, SPHK2, MOK, GRIK4, SORL1,
SAP30L-AS1, MYO19, HELLS, PSORS1C1, ROS1, JTB, DDRGK1, ADAMTS5, NECTIN1, CPA1, IL26, OR2J3, CPSF6, NCDN, ZBTB7C, PLA2G6, ACTMAP, MISP, ADGB, CELA3B, MIA2, SF3B4, TRIM15, AVEN, IRF2BP1,
ZNF668, ASMT, SGSH, BPTF, TTI1, RNF111, MCMBP, HTT, OR3A3, BCAS3, TMPRSS5, REXO4, GYG2, KMT2B, GHSR, MTR, EMX1, CHAT, FOXD3, PRR7, HNRNPAB, ZC3H14, BRPF1, AEN, EBI3,
OR7A10, CREB3L1, NUDT4, ITSN1, CHAF1A, ARSL, TYRO3, ZNF446, SLITRK5, AURKB, GPR157, CTRL, GPR39, PLIN4, PTTG2, TBC1D17, MYO5C, CPSF1, PLA2G7, ZFP36L1, VHL, UNC45A, INTS3, PHLDA3, PLEKHM2,
PPRC1, AP5S1, TTC31, TOP3A, AJAP1, TRMT61A, JPH3, USP19, TEAD4, CROCC, SRSF6, CAPRIN2, PTPRS, FOXJ3, NAA60, HOXA10, TMEM115, SESN1, NECAB3, MAP2, EIF4G3, PART1, GRINA, MRM1, AMH,
NRL, RAB11FIP3, TUBG1, OR2F2, TIMCC, TNIP1, CLSTN2, PARP2, USP3, KPNB1, NPR1, BTC, DENND3, GSC2, PNLIP, PF4, TACC2, CLDN1, NEU2, RNF31, ASCL2, ACTN3, HARS1, DNMT3B, AKAP8,
NKX2-1, NEO1, KDM5C, SCN7A, PAIP2B, CENPB, MAN2C1, CCT7, SMAD2, C2CD5, GMDS, BASP1, CUZD1, POU2F1, AMACR, DNAJC11, ARMH3, INTS11, FTO, CEP162, AGRN, BCL2L1, SOX1, DHX30, IFNW1,
KCND1, OPRD1, TTC27, MROH9, BABAM2, RNF123, ZNF16, ADGRV1, MAML1, DALRD3, BTBD7, DNAAF8, DDX4, BRCA1, MPHOSPH9, DDIT3, DCTN1, SRRT, SLC52A2, HIC1, TULP3, TRAIP, ATF5, AREL1, CCAR2,
ZNF444, RUFY1, APBA3, RANBP3, CLPS, SMARCD1, HNRNPUL1, NUP62, ITPK1, RABGAP1L, TSBP1, ERBB2, CTDSP1, UPK3A, IVD, PPY2P, RUNX1, CCNF, TNN, GRAP, RORB, SMAD3, GPR137, GALR1, CACNB3,
KIF18B, MAML3, LEP, SLC2A4, PAPOLB, LIM2, PDZD8, UNC119B, ARHGEF11

Decreased expression (167):
GLOD4, PRCP, ECHDC3, MPC2, LGALS9, RNASE6, FCGR2B, CD180, FCMR, PRKAG2, RAB40B, KCNG1, CTLA4, MLF1, CALU, ITM2C, SLN, EIF3I, HLA-DMA, MYOC, LAIR1, HLA-DRA, HLA-DRB1, HAMP, ZNF816,
MGP, TLR2, MYCBP, FN3KRP, SPARCL1, CLDND1, TPD52L1, BCL7B, CYP1A2, SCD5, BEX4, MARCHF1, FCGRT, CYTL1, RRAGB, HLA-DPA1, AK2, HLA-C, DLG1, CLDN7, PTPN22, POT1, AK5, PDCD10, AFF4,
LAMTOR5, HLA-F, VIM, UBA6, PHC3, ITM2A, DCAF10, UBXN7, NIPSNAP2, AZGP1, TIMP3, HABP2, HLA-DRB6, A2M, DAZAP2, EIF1B, DGKG, PLAAT4, MRAP, CD9, DOCK10, RAP1GAP, CIAO2B, CWC25, EFHD1,
MAN1A1, RHOA, DLG2, C1QB, TMEM248, TCN2, STK32B, CD37, CTSB, UBE2G1, MEAF6, RCAN1, CISD1, PSD3, PHYH, PSMB3, TWSG1, OSBPL1A, CD164, CDK20, PEX7, KCNE4, TMT1A, PSMB1, GIMAP5,
ADK, APBB1IP, H2BC5, ADAM28, SELENOF, RARRES1, TAF12, AQP1, SCAMP1, ATF6, DBR1, MYL12A, CASQ2, CACNB2, PIGK, ARHGAP25, CNPY3, GPD2, DDX3Y, NDUFB2, FIG4, TMEM14B, DOP1B, SOSTDC1, GAL,
SELENOT, PTPRC, ITGB7, LGI2, GPSM3, CYP2C8, GNAI3, CAPZA2, STYXL1, HSD17B2, KRT33B, PDK1, PPFIA4, YWHAH, MPHOSPH6, FCER2, CST6, CCDC68, CLEC4M, PCDH7, DRAP1, DPH5, UNC5C, PSMB6, CSRNP3,
ASB8, MS4A4A, TM2D1, ZNF669, PRKCB, CD53, CD52, RBX1, DNAJB9, MKLN1, GPX7, ZNF365, MANBA, NFYA, TNC, MYL6, NRIP3
